Organism: Homo sapiens
Source: BioGRID ORCS
Library: Gattinara (human) (CRISPRn, knockout, Cas9)
Format: Pool, positive and negative selection
Genes scored: 20513
Analysis: Log2 Fold Change (L2FC)
Hit criterion: Score.1 (Z-score) > 1.96 OR Score.1 (Z-score) < -1.96
Study: Rebendenne A (2022), PMID 35879413

Hits (101):
- ACE2 (angiotensin converting enzyme 2): Z-score 8.05
- KMT2C (lysine methyltransferase 2C): Z-score 5.83
- TMPRSS2 (transmembrane serine protease 2): Z-score 5.57
- AP1G1 (adaptor related protein complex 1 subunit gamma 1): Z-score 5.35
- ARID2 (AT-rich interaction domain 2): Z-score 4.23
- KDM6A (lysine demethylase 6A): Z-score 3.98
- PBRM1 (polybromo 1): Z-score 3.81
- VPS72 (vacuolar protein sorting 72 homolog): Z-score 3.69
- AP1B1 (adaptor related protein complex 1 subunit beta 1): Z-score 3.63
- CSDE1 (cold shock domain containing E1): Z-score 3.51
- SSX2 (SSX family member 2): Z-score 3.5
- SSX2B (SSX family member 2B): Z-score 3.5
- KMT2D (lysine methyltransferase 2D): Z-score 3.36
- FAM156B (family with sequence similarity 156 member B): Z-score 3.35
- FAM156A (family with sequence similarity 156 member A): Z-score 3.35
- JMJD8 (jumonji domain containing 8): Z-score 3.24
- DYRK1A (dual specificity tyrosine phosphorylation regulated kinase 1A): Z-score 3.13
- ZSCAN32 (zinc finger and SCAN domain containing 32): Z-score 2.95
- EIPR1 (EARP complex and GARP complex interacting protein 1): Z-score 2.91
- EFCAB11 (EF-hand calcium binding domain 11): Z-score 2.91
- KDM3B (lysine demethylase 3B): Z-score 2.9
- AAGAB (alpha and gamma adaptin binding protein): Z-score 2.85
- TIMP2 (TIMP metallopeptidase inhibitor 2): Z-score 2.76
- VPS50 (VPS50 subunit of EARP/GARPII complex): Z-score 2.7
- NF2 (NF2, moesin-ezrin-radixin like (MERLIN) tumor suppressor): Z-score 2.69
- ZNF674 (zinc finger protein 674): Z-score 2.69
- PAPOLA (poly(A) polymerase alpha): Z-score 2.67
- STRAP (serine/threonine kinase receptor associated protein): Z-score 2.63
- SSX4 (SSX family member 4): Z-score 2.6
- SSX4B (SSX family member 4B): Z-score 2.6
- SIAH1 (siah E3 ubiquitin protein ligase 1): Z-score 2.57
- TBC1D25 (TBC1 domain family member 25): Z-score 2.55
- SAMD1 (sterile alpha motif domain containing 1): Z-score 2.55
- RYBP (RING1 and YY1 binding protein): Z-score 2.46
- ZXDA (zinc finger X-linked duplicated A): Z-score 2.44
- BAGE2 (BAGE family member 2 (pseudogene)): Z-score 2.44
- FOXK1 (forkhead box K1): Z-score 2.43
- MTA2 (metastasis associated 1 family member 2): Z-score 2.42
- MTMR10 (myotubularin related protein 10): Z-score 2.41
- IL4R (interleukin 4 receptor): Z-score 2.4
- PDAP1 (PDGFA associated protein 1): Z-score 2.4
- XAGE1A (X antigen family member 1A): Z-score 2.4
- ATP11A (ATPase phospholipid transporting 11A): Z-score 2.38
- TMEM69 (transmembrane protein 69): Z-score 2.36
- SPPL3 (signal peptide peptidase like 3): Z-score 2.36
- ONE_INTERGENIC_273: Z-score 2.32
- TAS2R31 (taste 2 receptor member 31): Z-score 2.31
- PLXNB1 (plexin B1): Z-score 2.3
- OR9A2 (olfactory receptor family 9 subfamily A member 2): Z-score 2.28
- APC (APC regulator of Wnt signaling pathway): Z-score 2.26
- KRTAP12-2 (keratin associated protein 12-2): Z-score 2.25
- FGD4 (FYVE, RhoGEF and PH domain containing 4): Z-score 2.22
- NR1H4 (nuclear receptor subfamily 1 group H member 4): Z-score 2.2
- GLYR1 (glyoxylate reductase 1 homolog): Z-score 2.2
- NDP (norrin cystine knot growth factor NDP): Z-score 2.19
- ONE_INTERGENIC_216: Z-score 2.19
- ZG16B (zymogen granule protein 16B): Z-score 2.18
- FRG2KP (FSHD region gene 2 family member K, pseudogene): Z-score 2.18
- LOC107983990 (uncharacterized LOC107983990): Z-score 2.18
- NXT2 (nuclear transport factor 2 like export factor 2): Z-score 2.16
- NO_SITE_138: Z-score 2.15
- BAP1 (BRCA1 associated deubiquitinase 1): Z-score 2.15
- ARHGAP36 (Rho GTPase activating protein 36): Z-score 2.15
- MLN (motilin): Z-score 2.15
- BIRC8 (baculoviral IAP repeat containing 8): Z-score 2.14
- NT5DC3 (5'-nucleotidase domain containing 3): Z-score 2.12
- KCTD19 (potassium channel tetramerization domain containing 19): Z-score 2.12
- DOC2A (double C2 domain alpha): Z-score 2.12
- SMARCA4 (SWI/SNF related BAF chromatin remodeling complex subunit ATPase 4): Z-score 2.11
- NAAA (N-acylethanolamine acid amidase): Z-score 2.11
- ONE_INTERGENIC_256: Z-score 2.08
- SYNGR3 (synaptogyrin 3): Z-score 2.08
- MAP6D1 (MAP6 domain containing 1): Z-score 2.08
- ORAI3 (ORAI calcium release-activated calcium modulator 3): Z-score 2.08
- CHRDL1 (chordin like 1): Z-score 2.07
- SRCAP-AS1 (SRCAP antisense RNA 1): Z-score 2.07
- EP300 (EP300 lysine acetyltransferase): Z-score 2.07
- SSX5 (SSX family member 5): Z-score 2.07
- PRSS36 (serine protease 36): Z-score 2.07
- ERMAP (erythroblast membrane associated protein (Scianna blood group)): Z-score 2.06
- PFKFB1 (6-phosphofructo-2-kinase/fructose-2,6-biphosphatase 1): Z-score 2.05
- GMCL1 (germ cell-less 1, spermatogenesis associated): Z-score 2.05
- FBXW10 (F-box and WD repeat domain containing 10): Z-score 2.04
- CACNA2D3 (calcium voltage-gated channel auxiliary subunit alpha2delta 3): Z-score 2.04
- OOSP2 (oocyte secreted protein 2): Z-score 2.03
- CIITA (class II major histocompatibility complex transactivator): Z-score 2.03
- KIAA0232 (KIAA0232): Z-score 2.02
- TAF4 (TATA-box binding protein associated factor 4): Z-score 2.02
- EPM2A (EPM2A glucan phosphatase, laforin): Z-score 2.01
- GNGT2 (G protein subunit gamma transducin 2): Z-score 2.01
- KIAA0040 (KIAA0040): Z-score 2
- DCAF7 (DDB1 and CUL4 associated factor 7): Z-score 2
- DSCAM (DS cell adhesion molecule): Z-score 2
- TEKT5 (tektin 5): Z-score 2
- ORMDL2 (ORMDL sphingolipid biosynthesis regulator 2): Z-score 1.99
- CRNDE (colorectal neoplasia differentially expressed): Z-score 1.98
- TBL1Y (transducin beta like 1 Y-linked): Z-score 1.98
- ZNF384 (zinc finger protein 384): Z-score 1.98
- PCYT1B (phosphate cytidylyltransferase 1B, choline): Z-score 1.98
- ONE_INTERGENIC_176: Z-score 1.97
- TBC1D30 (TBC1 domain family member 30): Z-score 1.97

Screen: Increased/decreased resistance to virus in Calu-3, Virus: SARS-CoV-2 ( isolate BetaCoV/France/ IDF0372/2020) 0.005 MOI
A genome-wide CRISPR knockout screen was carried out in Calu-3 cells exposed to the SARS-CoV-2 isolate BetaCoV/France/IDF0372/2020 to identify enriched proviral gene hits (positive scores). No antiviral gene hits (negative scores) were identified in this screen.
Cells: Calu-3 (Lung Adenocarcinoma Cell Line)
Setup: Virus Exposure, 30 Days, Virus: SARS-CoV-2 ( isolate BetaCoV/France/ IDF0372/2020) 0.005 MOI
Phenotype: response to virus
